Organism: Homo sapiens
Source: Harmonizome dataset LINCS L1000 CMAP Chemical Perturbation Consensus Signatures
Set type: small molecule perturbation
Association: gene-small molecule associations by differential expression of gene following small molecule perturbation
Measurement: gene expression by L1000 assay

Increased expression (196):
SLC26A10P, NINL, LOC155060, CSGALNACT1, CBFA2T2, PAX9, EEF1AKMT3, CEBPD, ZBTB14, GPR132, MEPE, BMP8A, FUT9, COMT, DPY19L2P2, POLE, TCF12, ST13, HOXD11, GALNT12, CTSB, ACOT11, LUC7L, RAB23, FAM120C,
HGSNAT, PBX1, ZNF692, HMGN1, DENND4C, DYNC1I1, EGLN1, POM121L9P, BMP1, GGA2, TAF4, TPTE, CEP290, DSCR4, NSUN5P1, FOXG1, KANK2, TCFL5, MNX1, ZNF248, GABBR1, SLC29A1, ERCC3, MAGEA8, PAXBP1,
ADCY6, TOP3B, NRN1, PTPRF, FIRRM, ACTR8, PRAME, PKD1, NPRL3, SRRM1, ZNF117, MUS81, KLF3-AS1, KLHL23, NPHP4, ARGLU1, DMP1, SETD4, PLOD2, DENND4B, DYNLT1, PRKD3, CTDSP2, PLCG1, HIRA,
KREMEN2, ESPL1, IBSP, CROCCP2, ANKH, NEIL1, PHOX2A, MORC2, MYO5C, ICE2, SCMH1, MKS1, IGHMBP2, TMEM147-AS1, REPIN1, BUB1B, PHF10, GTF2H5, GNAT3, CROCCP3, ELK3, DTX3, KRT32, TCIRG1, PHF8,
ATP4B, PLEKHA2, ZNF280D, LRP1, USP21, SLC25A40, SLC25A6, HIP1R, PDE8B, ATAT1, GOLGA8A, KLHL22, TTLL3, CDCP1, PNISR, TSPOAP1, PDGFC, RGS13, FAM114A1, LDHB, LSM14B, MSL1, USP24, BANP, SON,
KIF18B, KLRC3, CREBZF, ZNF767P, RAB25, RHPN1-AS1, ING2, OLIG2, KLRG1, DLX5, CCNT2, POLI, KDM5B, SMC4, ZNF74, ZNF235, NR0B1, NCAM1, CLSTN1, NXPH3, SPDL1, PAX6, RIBC2, GRAMD1B, LY6G5C,
APBA2, PHKA1, MRPS14, TMEM134, ZNF276, ADAM22, LZTR1, UCKL1, BMX, TUG1, ZNF507, SLC25A36, ALX3, UCHL1, MLLT3, TIMP4, ATP1B3, ACTL8, TDRD12, NAXD, EIF3L, PCNX4, ZNF518A, LYST, DGS2,
LGR5, ASPH, OBSL1, EML3, ZCCHC14, RAD23B, EFS, CENPC, PEX11A, ZNF280A, KAT6A, EDDM3A, AMBN, ELK4, BRWD1, KRT13, AGBL2, P2RX2, USP29, ADM, ATXN10

Decreased expression (203):
IL37, FLRT3, KLK7, LCE2B, PPEF1, LGALS3BP, IL36G, NEFM, BLK, IL36RN, PNPO, TNNI1, CELF2, RTN2, TIMM23, ENDOD1, CNTNAP2, SAP18, MMP10, CCNA1, DHCR24, PROS1, CFB, HYAL1, TSLIG3A,
HSD17B8, ASCC3, TCHH, PTPN6, KLK6, NGRN, TNNC2, NGFR, KPLCE, AZGP1, TNNT3, FBXO2, CD19, SEC24C, SERPINA1, ATP6V1B1, DYNC1LI1, APOA1, MYH3, LILRA1, ABCA12, IL33R, SERPINA5, DDX11, SCGB1D2,
GOT1, ATP6V0B, UBE2N, SMPX, TNNT2, SH2D3C, OGFOD1, BRMS1, DDC, PPP2CA, USP4, SLC17A1, MYBPC1, LRRC20, CD226, FKBP1B, KCNK15, HPSE2, PCSK6, HTR3A, PEG10, NQO2, CDK5R2, SLC17A3, NTRK1,
LY6G6C, FRMPD1, PPP1R15A, CDSN, RUNX1T1, BBOX1, NUP93, ATP1A3, LYPD1, KLK8, FTO, ACVRL1, HAL, EBNA1BP2, IFIT1, UROS, SCNN1A, MYOZ2, IQSEC3, MYL11, WIPI1, PANX1, PLAAT3, TPM3, OAS3,
CCDC69, NAT1, RPS27L, TEX11, TNNI2, TAF4B, RNF5, AGL, EDNRB, PLXNC1, PTGER4, TLR2, ACTA1, UCHL3, RALGPS2, PHF24, SNRPB2, DSC1, SULT1C2, GTF2F2, ALOXE3, P2RX3, SERPINA3, SV2C, KLK5,
SCGB2A2, FGF13, H2BC15, ITGB8, PSMF1, NOD2, ITGA4, FGL2, KLHL41, HUNK, HEYL, FKTN, AADAC, DSC2, MYF5, TMEM53, PYGM, DCHS1, ACOX1, EXOSC5, ANXA9, KRT23, CLDN3, LIMS3, SLC34A2,
MYH8, HSPA12A, UBFD1, CHAC1, MICU1, ASS1, RYR1, FGF21, BICD2, MPZL1, CLIC5, TOMM20, SCN10A, PTTG1IP, DEFB4A, ITPR2, STK17B, CDC14A, LRCH1, OR10H1, SLAMF7, ARPP21, NAT8B, ACSM1, HABP4,
LIFR, SYNPO2L, EPYC, BCCIP, CCNT1, CALHM2, SLC68A1, ACSL4, PMCH, SLC28A3, FANCA, STK10, ABCB4, TNFSF9, PLPPR4, DYNLL1, EMID1, ACTN3, TNFRSF10B, IFI6, PKIA, LILRA4, CSF3, RPH3A, ITPKC,
MYL2, CHODL, AVL9

Gene set: BRD-K80225716
